CPC006 A549 6H-le 135-20.0
Homo sapiens, Enrichr library LINCS L1000 Chem Pert

Set type: genes differentially expressed after treatment with a drug or compound
Resource: https://clue.io/

Up-regulated or higher (191):
GFRA2, TMEM259, H3C11, PLXNA1, EN1, TRIM13, CA14, CA4, ADCYAP1, CEP85, ARID5A, DDIT4, ITGA6, UBE2C, GPR22, EPOR, CEP72, BAHCC1, DCAF10, ELAVL1, CISD1, AKR1C2, STXBP2, MNAT1, NALF1,
IRS4, HNF4G, TCERG1, CREB1, APOOL, HDAC6, UNC93B1, HOMER2, SNCA, OR2B2, PRKAG2, DPM2, AR, RNASEH2A, ARHGAP33, CST8, BOP1, EIF1AX, CBLL1, NPAS2, CD244, NPC1, WASHC3, SQLE, EML4,
FAM149B1, ARHGAP29, FSCN1, TBC1D9B, CHRNA9, BDH2, GTF2H3, FOXRED2, DYNC2LI1, MVB12B, BCKDK, REX1BD, MPIG6B, HLF, ASMTL, EMC7, ATPAF2, CTBP2, PODXL, CEP83, KIF5C, JPT2, C11orf71, DDX28, AURKA,
FBXL12, EDEM3, CD40, DYRK1A, PPARG, ASMT, COL8A2, PLXNB1, HLTF, PAIP1, PRCP, GLP2R, C5, EIF6, CD6, RFX1, ATP2B1, CUL5, JUN, GPD2, SH3BP5, CEP76, HEMK1, SLC22A1, SPPL2B,
UBQLN2, AKR1B1, FBXO9, ARHGEF3, HLA-C, HIGD2A, TBC1D1, CUL4B, CCL25, PKP3, ADCY2, DNMT3L, IL6ST, CCL18, ASRGL1, HGH1, BMP8A, C1orf115, NPRL3, AK2, BTF3P11, BEND5, MAIP1, ATP2C1, PLSCR2,
RFPL2, DRD2, EDDM3A, GZMA, CSNK2A1, ANP32A, CCR9, SLC29A1, CPD, ARHGAP35, ALX3, HIC2, GRID2, GABRA3, DAZAP2, CROCC, ESR1, CASP10, BIRC2, AMDHD2, LMO4, PHKB, HSD17B11, SLC5A6, C2CD5,
ERLIN1, POLE2, KRT10, POLR3F, SLC38A6, HSPB1, KCNK1, CACNG4, CARMIL1, ZKSCAN5, TAF4, ATP11A, RIMS2, ZNF821, ATP1A1, APEH, NOS3, CZIB, HEY1, CACNG5, CFH, FTSJ1, CCDC59, CDH3, EZH2,
ABI2, ATXN10, DYNLT1, ACTG1, SLC25A13, THAP11, HTR2C, CCDC22, CDHR1, ATP1B2, ALDH7A1, HCFC2, CLDN7, RBM15B, AP2S1, SLC30A10

Down-regulated or lower (57):
ANGPT2 ANKRD10 ANO2 APAF1 APPBP2 ASB1 ASB8 ATP5MJ ATRX BABAM2 BTF3 BTN3A1 CACNA1I CALU CCND3 CDC16 CENPC COPB2 CS DAXX DDX27 DDX47 DEGS1 EGFR ELMO1
EML3 ERCC5 FERMT2 FLJ11292 GPR88 GRM1 GTF2E2 GYG2 HROB HSPH1 IGHM KCNJ12 KIF5B KRT19P2 MELK NTRK2 NUCB1 OR7C1 OXCT1 PRKCI PRUNE1 PYY RABEPK RGS10 RPN1
SNHG20 STAT5B TMEM97 TP53BP1 USP14 VCL ZNF586
